palbociclib_HepG2/C3A
Homo sapiens, Harmonizome dataset Tahoe Therapeutics Tahoe 100M Perturbation Atlas

palbociclib perturbation in HepG2/C3A cell line (Tahoe Therapeutics)

Set type: drug perturbation
Association: gene-drug perturbation associations by differential expression of gene following drug perturbation
Measurement: gene expression by RNA-seq

Increased expression (100):
FN1, SAMD4A, SERPINE1, ERRFI1, PLCB1, FNDC3B, SVIL, HIVEP2, PLOD2, SPTBN1, LRMDA, ATXN1, GBE1, RALGAPA2, APOB, AFDN, ELL2, TNS1, FAM107B, TRIO, AGAP1, NEDD4L, DSPP, CHST15, RUNX1,
MBNL2, EXT1, EPAS1, MACF1, JMJD1C, SMAD3, ROBO1, C3, SORL1, DTNA, KDM3A, CAMTA1, CRIM1, IGF2BP2, UBR4, CRY1, SYNE1, EEF1A1, KIAA1217, LRRTM4, PEG3, PTTG1IP, DOCK4, ABTB2, NEDD9,
FHIP1A, ZMIZ1, RERE, WWC2, TLE4, ATF3, CCNY, PTP4A1, SLC41A2, TBC1D22A, PFKFB3, SIK3, CEMIP2, ARHGAP26, MYH9, TBC1D8, ERN1, FAM13A, DHRS2, ZFAND3, SHB, ESYT2, IGF1R, PSME4, FLNB,
MDM2, MED13L, JAK1, TF, ADARB1, PTK2, PTPRM, USP6NL, PDLIM5, RALY, ZEB1, DYRK1A, SRRM2, MBNL1, ITPR2, PTPRN2, PRELID2, QKI, EFNA1, SOS1, OGA, AHR, SOD2, HSPA8, INSIG2

Decreased expression (100):
- IGF2 (insulin like growth factor 2)
- AKAP12 (A-kinase anchoring protein 12)
- MT2A (metallothionein 2A)
- SERPINA1 (serpin family A member 1)
- APOA2 (apolipoprotein A2)
- TIMP1 (TIMP metallopeptidase inhibitor 1)
- SLC38A2 (solute carrier family 38 member 2)
- HMGA1 (high mobility group AT-hook 1)
- SERPINA3 (serpin family A member 3)
- TMSB10 (thymosin beta 10)
- RPS6 (ribosomal protein S6)
- EHBP1 (EH domain binding protein 1)
- RPS8 (ribosomal protein S8)
- TPM4 (tropomyosin 4)
- RPS24 (ribosomal protein S24)
- RPLP1 (ribosomal protein lateral stalk subunit P1)
- RPS19 (ribosomal protein S19)
- IGFBP1 (insulin like growth factor binding protein 1)
- FTL (ferritin light chain)
- RPL34 (ribosomal protein L34)
- DCBLD2 (discoidin, CUB and LCCL domain containing 2)
- RPL35A (ribosomal protein L35a)
- RPL37A (ribosomal protein L37a)
- GAPDH (glyceraldehyde-3-phosphate dehydrogenase)
- MARCKS (myristoylated alanine rich protein kinase C substrate)
- APOE (apolipoprotein E)
- FRMD5 (FERM domain containing 5)
- RPL5 (ribosomal protein L5)
- CCL20 (C-C motif chemokine ligand 20)
- RPS14 (ribosomal protein S14)
- CAMK2N1 (calcium/calmodulin dependent protein kinase II inhibitor 1)
- RPS29 (ribosomal protein S29)
- S100A9 (S100 calcium binding protein A9)
- AHSG (alpha 2-HS glycoprotein)
- PTMA (prothymosin alpha)
- RPS21 (ribosomal protein S21)
- RPL31 (ribosomal protein L31)
- IFITM1 (interferon induced transmembrane protein 1)
- KRT18 (keratin 18)
- LYZ (lysozyme)
- ETFB (electron transfer flavoprotein subunit beta)
- RPLP2 (ribosomal protein lateral stalk subunit P2)
- ACTG1 (actin gamma 1)
- RPL12 (ribosomal protein L12)
- EGR1 (early growth response 1)
- RPS25 (ribosomal protein S25)
- ATP1A4 (ATPase Na+/K+ transporting subunit alpha 4)
- GNAS (GNAS complex locus)
- B2M (beta-2-microglobulin)
- POTEF (POTE ankyrin domain family member F)
- RPS13 (ribosomal protein S13)
- UBXN4 (UBX domain protein 4)
- ITGB1 (integrin subunit beta 1)
- RPL9 (ribosomal protein L9)
- FERMT1 (FERM domain containing kindlin 1)
- MAML2 (mastermind like transcriptional coactivator 2)
- RPS27A (ribosomal protein S27a)
- SOX4 (SRY-box transcription factor 4)
- HSP90B1 (heat shock protein 90 beta family member 1)
- SLC38A1 (solute carrier family 38 member 1)
- RACK1 (receptor for activated C kinase 1)
- IER3 (immediate early response 3)
- TMEM123 (transmembrane protein 123)
- ZFP36L1 (ZFP36 like 1 zinc finger CCCH-type)
- ISG15 (ISG15 ubiquitin like modifier)
- ITGAV (integrin subunit alpha V)
- RPL10A (ribosomal protein L10a)
- BMPR2 (bone morphogenetic protein receptor type 2)
- ACTN1 (actinin alpha 1)
- TM4SF1 (transmembrane 4 L six family member 1)
- RPL36A (ribosomal protein L36a)
- HMGA2 (high mobility group AT-hook 2)
- PFN1 (profilin 1)
- ARPC2 (actin related protein 2/3 complex subunit 2)
- PLIN2 (perilipin 2)
- KRT19 (keratin 19)
- NPAS2 (neuronal PAS domain protein 2)
- PKM (pyruvate kinase M1/2)
- PERP (p53 apoptosis effector related to PMP22)
- RBCK1 (RANBP2-type and C3HC4-type zinc finger containing 1)
- S100A6 (S100 calcium binding protein A6)
- GDF15 (growth differentiation factor 15)
- IGFBP3 (insulin like growth factor binding protein 3)
- PHLDA1 (pleckstrin homology like domain family A member 1)
- RPS5 (ribosomal protein S5)
- SCN9A (sodium voltage-gated channel alpha subunit 9)
- RPL23 (ribosomal protein L23)
- PSMA7 (proteasome 20S subunit alpha 7)
- RPL7 (ribosomal protein L7)
- RPS16 (ribosomal protein S16)
- PDGFB (platelet derived growth factor subunit B)
- EIF2AK2 (eukaryotic translation initiation factor 2 alpha kinase 2)
- MX2 (MX dynamin like GTPase 2)
- GLRX (glutaredoxin)
- PNRC1 (proline rich nuclear receptor coactivator 1)
- RPL19 (ribosomal protein L19)
- VCAN (versican)
- NHSL1 (NHS like 1)
- RPL8 (ribosomal protein L8)
- IFI6 (interferon alpha inducible protein 6)
